Gene set: BRD-K19352500_-666_MCF7_6.0_h_10.0_um
Species: Homo sapiens
Database: Harmonizome dataset LINCS L1000 CMAP Signatures of Differentially Expressed Genes for Small Molecules
Set type: small molecule perturbation
Association: gene-small molecule associations by differential expression of gene following small molecule perturbation
Measurement: gene expression by L1000 assay

Increased expression (21):
- 1060P11.3
- CDKN1B (cyclin dependent kinase inhibitor 1B)
- EEF1D (eukaryotic translation elongation factor 1 delta)
- FADS1 (fatty acid desaturase 1)
- FN1 (fibronectin 1)
- INSIG1 (insulin induced gene 1)
- KRT6B (keratin 6B)
- LDLR (low density lipoprotein receptor)
- MFAP5 (microfibril associated protein 5)
- MKNK2 (MAPK interacting serine/threonine kinase 2)
- MSMO1 (methylsterol monooxygenase 1)
- MT1X (metallothionein 1X)
- RPL27A (ribosomal protein L27a)
- RPL37A (ribosomal protein L37a)
- RPL38 (ribosomal protein L38)
- RPLP2 (ribosomal protein lateral stalk subunit P2)
- RPS11 (ribosomal protein S11)
- S100A2 (S100 calcium binding protein A2)
- SCD (stearoyl-CoA desaturase)
- TF (transferrin)
- VCAN (versican)

Decreased expression (6):
- UCHL1 (ubiquitin C-terminal hydrolase L1)
- PRDX4 (peroxiredoxin 4)
- TSPAN13 (tetraspanin 13)
- AKAP12 (A-kinase anchoring protein 12)
- MLLT11 (MLLT11 transcription factor 7 cofactor)
- BACE2 (beta-secretase 2)
